Gene set: Retina Conditional Knockout Uxt GSE143281 2
Species: Mus musculus
Database: Enrichr library RNAseq Automatic GEO Signatures Mouse
Study: GSE143281
Set type: genes differentially expressed between conditions of a GEO RNA-seq study

Up-regulated or higher (248):
Tpm3, Thap3, Pknox2, Klhl38, Vwa3b, Sln, Ctsz, Myoz2, Myh7, Pkdcc, Fcer1g, Chrnb1, Ryr1, AI464131, Ptges3l, Id3, Tmem184b, Cavin4, Tppp3, Alpk3, Myo18b, Mlip, Itga7, Ehd4, Map7d1,
Vgll2, Tns1, Itgb1bp2, Pxn, Gm21451, Tnnt1, Tcirg1, Tyrobp, Tpm2, Cd33, Ccdc3, Cacna2d1, Ckm, Tslp, Phex, Irag1, Mettl21c, Rubcnl, Msrb3, Tnnc2, Il11ra1, Ldb3, Sfrp4, Ehbp1l1, Casp12,
Sdc2, Tnfrsf11b, Ppp2r3a, Cytl1, Emcn, Klhl31, Neurl2, Ramp1, Styxl2, Colq, Myl12a, Icam1, Rcsd1, Ptgs1, Gpc1, Amotl1, Csf1, 1110002E22Rik, Ppp1r12b, Mylpf, Eya4, Musk, Tmc7, Smtn, Srl,
Lgals9, Lysmd2, Sgca, Limch1, Rbp4, Hspb7, Tnnt3, Serpine2, Rhbdf1, Acta1, Unc45b, Jph2, Dok7, Cavin1, Irf8, Hspb3, Stbd1, Sgcb, Trim72, Cyba, Gm3252, Rapsn, Vwf, Myom1, Tmem182,
Lmo2, Cped1, Tnni2, Xirp1, Colec12, Cavin2, Lmcd1, Kremen1, Pxdc1, Frmd8, Ptger4, Palld, Amot, Fem1a, Fam221b, Mapkapk2, Nppc, Slc44a2, Olfml1, Arpp21, Rbm24, Sgcg, Susd1, Cfl2, Slc9a2,
Myzap, Fzd9, Apobec2, Actc1, Pdlim3, Nexn, Myom3, Six2, Sim2, Rab12, Tacc2, Smarcd3, Scx, Hjv, Fgf6, Cdkn1a, Mylk4, Tmem254, Hspb2, Igfbp5, Bid, Tes, Eno3, Arhgap25, Vegfd,
C1qc, Smtnl2, Nlrp3, Lmod3, Sync, Nrap, Anxa5, Steap1, Laptm5, Klhl41, Tpm1, H2-DMa, Ciroz, Pgpep1, Hspb8, Ptgis, Hspa2, Ube2g2, Esyt2, Srpk3, Pitx2, Tbx15, Tead4, Msx1, Sspn,
Smyd1, Sh2b3, Elk3, Myot, Prkag3, Vangl1, Mustn1, Scara3, Ncf1, Dmpk, Mybpc1, Ampd1, Plac9, Myl1, Neb, Bcam, Ltbp3, Slc12a4, P2rx5, Sh3d19, Klhl30, Gm11868, Adprhl1, Rhog, Des,
Pkia, Rgs14, Lmx1a, Tcf15, Slc39a13, Tln1, Fcgr3, Obscn, 3425401B19Rik, Cdh13, Actn2, Fhl2, Calcrl, Stac3, Apbb1ip, Chrna1, Igfbp6, Pdlim4, Zyx, Cyb5r2, Klhl40, Prr29, Rbm38, Cavin3, C1qb,
Popdc2, 2310022A10Rik, Alx4, Synpo2l, Sh3tc1, Ttn, Cyth4, Synpo2, Fhl1, Prss56, Art5, Abcc9, Anxa3, Trim55, Tm4sf1, Stard8, Lmod2, Rasal3, Ntmt2, Mypn, Abcd4, Zcchc24, Myf6

Down-regulated or lower (250):
Fstl5 Gcc2 Cfhr1 Ctbp2 Mthfsl Bex2 Mtmr4 Braf Saxo6 Slitrk2 Arid3b Opn1sw Tmem132d Tmem243 Grm7 Atg2b Pnisr Il9r Gm14391 Cdr1 Tubb4a Fgd4 Zfp946 Epm2aip1 AU041133
Zfc3h1 Fam193b Fsbp Pex1 Scarb1 Lmbrd2 Cacng2 Fam234b Nadk2 Plppr5 RP24-502D8.3 Elmod2 Upf3b Zkscan2 Mthfs Tmem74b Wdr59 Prpf39 Hmgn1 Zfp582 Atp13a3 Zcwpw1 Zfp445 Ift122 Suv39h2
Tnfrsf18 Spry2 Fsd1l Tube1 Zfp971 Gabra2 Dennd11 Vezt Wdr19 Arl13b Ppm1h Myo15a Zfp473 Tmem196 Slc4a7 Zfp446 Fam43b Kmt5c Pik3ca Golga1 Camsap2 Asns Abcc5 Kcnh5 Sgtb
Usp34 Skic3 Pgc A330017A19Rik Map9 Vrk3 Taf1 Slco1a6 Slc6a1 Casz1 Ccl25 Wasf3 Hsdl1 Marchf4 Vps13b Cfap69 Shroom2 Dcaf17 Dixdc1 Gm16485 Cadm1 GM9864 Gng4 Fam241b Epg5
Mdga2 Tnrc6b Dscam Rab6b Zfp932 Gdap1 Sp4 Nrip1 GM21750 Nr6a1 Gm15539 Cckbr Herc2 Zfhx2 Kmt2c Tenm1 Pitpnm1 Dner Ttc21a Avl9 Adcy1 Map2k7 Khdrbs3 Tmem72 Fam199x
Aasdh Zfp952 Cspp1 Gm14048 Arfgef3 Gm9920 Mier2 Iglon5 Zfp974 Cmtm4 Tmem150b Dab1 Cfap210 Ferry3 Nktr Dennd4c Zfp329 Nbea Rpgrip1l Gria4 Syt9 Ptpn4 Zfp871 Mast1 Ncoa2
Ankhd1 Arid4a Lrrc8d Rab39b Ankzf1 Ttc14 Zfat Mks1 Vstm2b Rufy3 Gm44715 Grid1 Vps54 Lrrtm4 Zfp605 Tnpo1 Spice1 Usf3 Sfi1 Btaf1 Zfp709 Mzf1 Gm15446 Dimt1 Lhfpl4
Cacng3 Ipp Cbln2 St18 Pcdha4 Zfp287 Zfp37 Gng3 Dok6 9330132A10Rik Gsk3b Zbtb37 Heatr5b Gm28043 Anp32e Tmem35a Gm21769 RP23-74O12.6 Map2 Celf6 Hdx Ap5m1 Golgb1 Fam227a Slc18a3
AW549877 Camsap1 Ppp2r5e Kif1a Rasa2 Zfp236 Iqcg Ccl28 Hecw1 Osbpl8 Hook1 Gm2011 Rgs17 Pcdh10 Lyar Rictor Slc12a6 B230307C23Rik Strbp Bltp1 1500011B03Rik Phc3 Rims1 Tubgcp4 Thrb
Ccn6 Ntm Slit2 Nopchap1 Map3k2 Pou2f1 Ube2ql1 Ccdc39 Lca5 Ash1l Brcc3 Zfp2 Nphp4 Tdrd9 Tnrc6a Bbof1 Kif27 Zfp516 Btbd8 Wdr31 Zfp239 Lrguk Ptprd Pcdh8 Tafa2
